Organism: Homo sapiens
Source: Harmonizome dataset LINCS L1000 CMAP Signatures of Differentially Expressed Genes for Small Molecules
Set type: small molecule perturbation
Association: gene-small molecule associations by differential expression of gene following small molecule perturbation
Measurement: gene expression by L1000 assay

Increased expression (32):
- 1060P11.3
- ADGRL2 (adhesion G protein-coupled receptor L2)
- CDK19 (cyclin dependent kinase 19)
- CHI3L1 (chitinase 3 like 1)
- CLDN10 (claudin 10)
- DSP (desmoplakin)
- EDNRB (endothelin receptor type B)
- GJA1 (gap junction protein alpha 1)
- GREM1 (gremlin 1, DAN family BMP antagonist)
- GULP1 (GULP PTB domain containing engulfment adaptor 1)
- HOMER1 (homer scaffold protein 1)
- IL6 (interleukin 6)
- KRT15 (keratin 15)
- KRT5 (keratin 5)
- LEF1 (lymphoid enhancer binding factor 1)
- MME (membrane metalloendopeptidase)
- MT2A (metallothionein 2A)
- NR4A2 (nuclear receptor subfamily 4 group A member 2)
- NXN (nucleoredoxin)
- PHLDA1 (pleckstrin homology like domain family A member 1)
- PI3 (peptidase inhibitor 3)
- RGS4 (regulator of G protein signaling 4)
- SATB1 (SATB homeobox 1)
- SEMA6A (semaphorin 6A)
- SLC6A8 (solute carrier family 6 member 8)
- SLC7A11 (solute carrier family 7 member 11)
- TFAP2C (transcription factor AP-2 gamma)
- TNC (tenascin C)
- TPP1 (tripeptidyl peptidase 1)
- TRIB2 (tribbles pseudokinase 2)
- TXNRD1 (thioredoxin reductase 1)
- WT1 (WT1 transcription factor)

Decreased expression (43):
- PTP4A2 (protein tyrosine phosphatase 4A2)
- FLRT3 (fibronectin leucine rich transmembrane protein 3)
- CKAP4 (cytoskeleton associated protein 4)
- GPC3 (glypican 3)
- ACTA1 (actin alpha 1, skeletal muscle)
- ADH1B (alcohol dehydrogenase 1B (class I), beta polypeptide)
- SPINK1 (serine peptidase inhibitor Kazal type 1)
- SNX11 (sorting nexin 11)
- SQLE (squalene epoxidase)
- IFI6 (interferon alpha inducible protein 6)
- HMGCS1 (3-hydroxy-3-methylglutaryl-CoA synthase 1)
- GATM (glycine amidinotransferase)
- MTSS1 (MTSS I-BAR domain containing 1)
- TOX3 (TOX high mobility group box family member 3)
- FGFR4 (fibroblast growth factor receptor 4)
- DKK3 (dickkopf Wnt signaling pathway inhibitor 3)
- SFRP4 (secreted frizzled related protein 4)
- SPARC (secreted protein acidic and cysteine rich)
- CD99 (CD99 molecule (Xg blood group))
- ACKR3 (atypical chemokine receptor 3)
- ANXA4 (annexin A4)
- DHCR24 (24-dehydrocholesterol reductase)
- ACOT9 (acyl-CoA thioesterase 9)
- TNNC1 (troponin C1, slow skeletal and cardiac type)
- IDI1 (isopentenyl-diphosphate delta isomerase 1)
- ANXA6 (annexin A6)
- FDFT1 (farnesyl-diphosphate farnesyltransferase 1)
- TESC (tescalcin)
- MCAM (melanoma cell adhesion molecule)
- NFKBIA (NFKB inhibitor alpha)
- QPRT (quinolinate phosphoribosyltransferase)
- HNMT (histamine N-methyltransferase)
- UGT2B28 (UDP glucuronosyltransferase family 2 member B28)
- TNNT1 (troponin T1, slow skeletal type)
- FOLR1 (folate receptor alpha)
- HMGCR (3-hydroxy-3-methylglutaryl-CoA reductase)
- PTGER4 (prostaglandin E receptor 4)
- PLXNA2 (plexin A2)
- CLMN (calmin)
- PPARG (peroxisome proliferator activated receptor gamma)
- DAPK1 (death associated protein kinase 1)
- SKP2 (S-phase kinase associated protein 2)
- BMP2 (bone morphogenetic protein 2)

Gene set: BRD-A24396574_celastrol_HEPG2_24_h_1.11_um
